Sodium Arsenite-30 mg/kg in Saline-Rat-Kidney-3d
Rattus norvegicus, Enrichr library DrugMatrix

Set type: genes differentially expressed in rat or human cells and tissues after a compound
Resource: https://ntp.niehs.nih.gov/drugmatrix/

Up-regulated or higher (305):
Perp, Mcrip2, Dcxr, Pbld1, Clpx, Clybl, Jun, Baat, Kti12, Hpgd, Klc4, Dnaja2, Asxl1, Stt3b, Cisd1, Depp1, Usp33, Ces1e, Ivns1abp, Ehhadh, Msrb1, Pld2, Mfn1, Pnpla2, Adtrp,
Erlin1, Mrps5, Sult1a1, Dapk1, Fzd5, Pdcd6ip, Asic3, Serpini2, Rps10, Kiaa1191, Nptxr, Rims2, Zfp354a, Selenbp1, Ephx1, Hrk, Immt, Krt7, Ndufb8, Katnbl1, Srrm2, Tnfrsf11b, Cryz, Xylb, Dpys,
Psma2, Irak2, Eci3, Lrpap1, Uqcrc2, Ddc, Vipr1, Atp6v1f, Sh2b1, Elovl1, Spon2, Tmem256, Wdr11, Cstb, Mrpl16, Mrpl53, Ptges2, Dnajc8, Kcna2, Amfr, Rps3a, Vegfa, Pold4, Atp5f1a, Sik1,
Gadd45gip1, Ndufa5, Pecr, Emcn, Rrp7a, Atp1b1, Sar1b, Hbs1l, Cyp2e1, Tnf, Psmd3, Ctsf, Cox14, Rhoc, Acaa2, Timm23, Zfp36, Tmt1a, Ncbp1, Pip5k1c, Atp6v1c2, Alad, Gsta3, Atp5pb, Ndufs7,
Amacr, Nipsnap1, Ivd, Mgat3, Fn3k, Nr1h4, Marchf6, Gss, Nme2, Mtarc2, Ftcd, Churc1, Jade1, Lamtor2, G0s2, Gsta2, Wls, Washc3, Gpx3, Ahcy, Cyp1a1, Rnf19a, Nfe2l2, Acsm2, Papss1,
L3hypdh, Crb3, Galnt11, Ptpn7, Pabir1, Dus1l, Fmo1, Ldhd, Cltrn, Kdelr2, Pklr, Hoga1, Prss8, Capn15, Fth1, Mcee, Prodh2, Luc7l2, Lrp2, Dusp2, Vps51, Hao2, Tmem150a, Mrps33, Gldc,
Rps20, Cubn, Bola1, Clk4, Upb1, Mrps31, Cyb5a, Cpeb4, G6pc1, Chd1l, Tpt1, Tmem82, Acadm, Ndel1, Hdac6, Pxmp4, Lypla1, Pfdn5, Cmbl, Slc4a1, Hacl1, Eif3h, Acat1, Txnip, Tmem252,
Abhd8, Mccc1, Ndufb11, Bbs2, Pccb, Rbbp6, Adora3, Calml4, Acaa1b, Usp2, Decr1, Tmlhe, Pah, Dhdds, Rps17, Timm13, Ptcd3, Prodh1, Ccng1, Pgcka1, Ipmk, Emc2, Ubl3, Nlgn2, Sephs2,
Nat8f3, Hrg, Shmt2, Farsb, Stradb, Ndufs2, Per1, Akap4, Sms, Gk, Fmc1, Lias, Scoc, Vps29, Rpl35a, Grpel1, Abhd14a, Rnf128, Hadhb, Sdhd, Vdr, Glb1, Trnt1, Gstt3, Baz1b,
Rai14, Afg3l2, Trap1, Pip4k2c, Pfdn1, Hspe1, Kgd4, Esd, Banf1, Slc6a18, Bdh2, Grhpr, Apoe, Trappc6a, Cebpd, Pkd2, Plpbp, Igfbp3, Polr2i, Slc13a2, Auh, Alpk3, Leng9, Aifm1, Tacr1,
Tns1, Ibsp, Mdh2, Pck1, Tbca, Sub1, Arl2bp, Cpt1a, Gnmt, Mat2b, Smad5, Timm21, C5h1orf210, Usp5, Glyatl2, Oplah, Kmt2b, Hadh, Thnsl2, Faap24, Stmp1, Map2k5, Bkgd, Fh, Inhbe,
Rps19, Ghdc, Ppp4r3a, Marf1, Dnajc15, Txn1, Slc22a7, Mmp2, Gadd45a, Prpsap2, Gchfr, Tbc1d10a, Pyroxd2, Hspa8, Slc25a25, Atp6v0b, Tmem51, Dao, Nit2, Id1, Scn4a, Mrps7, As3mt, Selenoh, Gamt,
Lage3, Acadvl, Acy1, Pxmp2, Rbp1

Down-regulated or lower (295):
Aadat, Abhd14b, Abhd17c, Acta2, Acyp1, Agxt2, Ak3, Akr1a1, Akr1b1, Akr7a3, Akt2, Alas2, Ankrd13c, Anp32a, Anpep, Anxa1, Anxa5, Ap2m1, Apcs, Apoo, Arf4, Arhgef12, Atp1b3, Atp5f1c, Atp5f1d,
Atp5mc1, Atp5mc2, Atp5mc3, Atp5po, Atp6ap2, Atp6v1a, Atp6v1c1, Bckdhb, Bckdk, Bex3, Bmal1, Bpnt1, Bsg, Btf3, C10h5orf15, C18h18orf32, Ca2, Calb1, Calm2, Camk2n1, Canx, Cbs, Ccdc47, Cd63, Cd74,
Cdc42, Cdh1, Cdv3l1, Ces1c, Cfl1, Cideb, Clcnka, Cndp1, Coa5, Col18a1, Col4a1, Col6a3, Commd8, Comt, Copb2, Copg1, Copz1, Cox19, Cox5a, Crtap, Cryab, Csrp1, Ctsh, Ctsl, Cxcl12,
Cxxc5, Cycs, Dcn, Ddit4l, Defb1, Dgkg, Dio1, Dpp7, Dstn, Dusp7, Echs1, Eef1b2, Egf, Eif4g2, Eif5, Emc10, Epcam, Ephx2, Ethe1, Fads1, Fahd1, Fahd2a, Fam98a, Fbln5, Fbxw11,
Fbxw5, Fcgrt, Flna, Fxyd2, Gal, Gatm, Gclc, Gclm, Ggh, Glmp, Glul, Gng13, Gphra, Grn, H1f0, HIST1H4B, Hk1, Hmgn1, Hnmt, Hsd11b2, Hspa5, Hspbap1, Iah1, Igfbp5, Igsf11,
Irf2bpl, Isyna1, Itgb1, Itm2c, Jtb, Kdelr1, Klc1, Klk1b3, Kmo, Kmt5a, Lactb2, Lamp1, Lamp2, Ldha, Ldhal1, Lgals3bp, LOC100910973, LOC302085, Ltap1, Mal2, Mbd3, Mgp, Mgst1, Mif, Mmp14,
Mpnd, Mrfap1, Mrps35, Msmo1, Myh9, Ndrg1, Ndufb10, Ndufb7, Nedd4, Nedd8, Ninj1, Nit1, Npm1, Nrep, Nudt16l1, Nudt4, Nupr1, Odc1, Osgin1, P4hb, Pacc1, Palm2akap2, Parp16, Pcbp1, Pcolce,
Pdcd2, Pdia3, Pgam1, Pgap6, Pgk1, Plac8, Plau, Plbd2, Plekhb2, Pllp, Plod2, Ppfibp1, Ppp2ca, Ppp2cb, Ppp2r1b, Prdx1, Prdx2, Prph, Psat1, Psma1, Psmb3, Psmc2, Psph, Pts, Rab11a,
Rab17, Rab29, Rack1, Ran, Rbm8a, Retsat, RGD1561181, RGD1564906, RGD1565157, Rhcg, Rnf10, Rnf130, Rnpep, Rpl10, Rpl10a, Rpl23, Rpl29, Rpl32, Rps6, Rpsa, RT1-Da, Rtl8a, S100a1, S100a4, Sae1,
Sdcbp, Sdhb, Sec22b, Selenof, Selenop, Selenow, Septin2, Setd3, Sfrp2, Sft2d2, Skap2, Slc16a1, Slc22a1, Slc22a2, Slc25a3, Slc27a2, Slc38a2, Slc3a1, Slc4a4, Slc66a2, Smpd1, Snrpb, Snw1, Sod1, Sparc,
Spon1, Spp1, St3gal6, Stat3, Stmn1, Sult1c2a, Sumo3, Tagln, Tagln2, Tardbp, Tatdn2, Tcp1, Tff3, Tgm2, Tln2, Tmed9, Tmem183a, Tmem50a, Tnfrsf12a, Tollip, Tpcn1, Tpm4, Trir, Tsc22d1, Tspan3,
Tspan8, Tuba1b, Tubb4b, Txndc15, Uap1l1, Ube2b, UGT1A6, Umod, Uso1, Vdac2, Vdac3, Wbp1l, Wbp2, Wsb2, Ybx1, Ybx3, Ywhah, Zc3h15-ps3, Zeb1, Zfp36l1
